# RNF123

Organism: Homo sapiens
Source: Harmonizome dataset CM4AI KOLF21J CRISPRi Gene Perturbation Atlas
Set type: gene perturbation
Association: gene-gene perturbation associations by differential expression of gene A following perturbation of gene B
Measurement: gene expression by RNA-seq

ring finger protein 123. The protein encoded by this gene contains a C-terminal RING finger domain, a motif present in a variety of functionally distinct proteins and known to be involved in protein-protein and protein-DNA interactions, and an N-terminal SPRY domain. This protein displays E3 ubiquitin ligase activity toward the cyclin-dependent kinase inhibitor 1B which is also known as p27 or KIP1. [provided by RefSeq, Feb 2012] (NCBI Entrez Gene Database, 63891)

Increased expression (231):
GJA9, NANOS2, TNFRSF6B, NXPH4, BTK, ZNF669, PDYN, PKP1, CLEC19A, TMEM191C, SHC2, CSMD3, CABP4, SLC46A2, GJA5, CCDC116, HLX, CD5, INHBC, CD93, SELPLG, RASL10A, TNFRSF13B, ARID3C, PARP3,
FETUB, TNFSF10, B3GNT3, FAM216B, BHMT2, ATOH7, AVP, BMP3, TMC8, ETV2, CHRNB4, MZF1, EPHB3, C8orf74, PRSS36, SLC23A1, PECAM1, TRIM74, PTGFR, DRP2, PTGER4, GNAT3, ARRDC5, TTLL9, TTLL2,
MROH6, CCDC87, MAMSTR, CSP2, POM121L2, FMO2, SLC2A2, TREX2, GRAP, OR52E5, GPR37L1, LY6K, OSTN, PRDM7, SYT15, SPI1, MGAM, CIMAP1B, LOC124902436, TMA7B, SMIM31, CCDC197, CFAP206, ITPRID1, GK3,
DDC, SAPCD1, AVPR1A, OR10AG1, FGFBP2, GOLGA6L4, AXDND1, FAM43B, IRF8, APC2, PRB4, SLC35D3, TNS1-AS1, LIPJ, LBHD1, SLC22A16, GOLGA7B, IL6, TIMD4, ARHGAP15, C6, PPM1D, MTMR11, SBSN, SLC12A9,
FAM186A, SH3TC1, MIP, TLR6, PDILT, RNASE6, KRT15, GSTT2B, ETNPPL, SLC7A9, WFDC1, CD52, PAGE4, PSKH2, ODF1, TTC9B, DDX60, ZSCAN1, CLEC4D, LRRC36, FOXP2, ZNF366, PCDHGB4, LRRC43, KCNK4,
SLA2, PLSCR5, CER1, CNGB3, FAIM2, RASA4, ASTN2, ADAM11, CCDC78, FOXS1, UPK1A, CFP, PHOX2A, GSC2, AKR7A3, P2RX6, EMILIN1, ANKRD20A1, PLA1A, KLK11, FBXO40, EPHA10, ZGLP1, SIGLEC15, CTF1,
ONECUT3, FAM81B, SHISA3, TGM6, SYTL4, TRAM1L1, TICAM1, CD8A, TRPM5, CYP2C19, GLT6D1, RNF222, FUT3, CDCP2, HRG, NPR3, HIGD1C, PSD4, CD34, TMEM52B, NPC1L1, NLRP3, OR14A2, CHRDL2, MMP3,
CMPK2, DCSTAMP, FAM120C, EPX, SP100, PICK1, ANGEL2, GPR50, TRIM29, RNF170, ADCK1, ZC3H12B, GCNT4, GPBP1L1, EFNA5, PRRT3, UFSP1, KLF4, LARP1, ZSCAN18, HSD17B14, C2CD4D, C3, TNFRSF25, ADAP2,
RTN4IP1, MRPL43, PRKAG1, TMEM229A, KLHL12, UBE4A, HSCB, CLHC1, RNF214, MAPRE2, PHYKPL, ZNF212, GTF2H1, IL21R, IFI6, ZFP64, PHF2, STX4, MRTFA, CCDC157, S1PR3, RAP1A, TMSB15A, SOCS4, SEL1L,
SKAP1, MAX, IMP4, ERCC8, SHISA9, RAD17

Decreased expression (115):
- ACP4 (acid phosphatase 4)
- FSCN3 (fascin actin-bundling protein 3)
- TCAIM (T cell activation inhibitor, mitochondrial)
- MYO16 (myosin XVI)
- PRH1-TAS2R14 (PRH1-TAS2R14 readthrough)
- TNFSF9 (TNF superfamily member 9)
- ITIH6 (inter-alpha-trypsin inhibitor heavy chain family member 6)
- RPH3A (rabphilin 3A)
- SCN8A (sodium voltage-gated channel alpha subunit 8)
- TIE1 (tyrosine kinase with immunoglobulin like and EGF like domains 1)
- RAMP1 (receptor activity modifying protein 1)
- CENPK (centromere protein K)
- PRDX1 (peroxiredoxin 1)
- DCST2 (DC-STAMP domain containing 2)
- IQSEC3 (IQ motif and Sec7 domain ArfGEF 3)
- KLHL22 (kelch like family member 22)
- POU5F2 (POU domain class 5, transcription factor 2)
- INPP5J (inositol polyphosphate-5-phosphatase J)
- RPL34 (ribosomal protein L34)
- PTGER3 (prostaglandin E receptor 3)
- DEFB131B (defensin beta 131B)
- SPACA9 (sperm acrosome associated 9)
- ALPG (alkaline phosphatase, germ cell)
- APOBEC3G (apolipoprotein B mRNA editing enzyme catalytic subunit 3G)
- ARMC12 (armadillo repeat containing 12)
- SAMD15 (sterile alpha motif domain containing 15)
- RERG (RAS like estrogen regulated growth inhibitor)
- SCN4A (sodium voltage-gated channel alpha subunit 4)
- EDAR (ectodysplasin A receptor)
- IRF7 (interferon regulatory factor 7)
- PCDHB13 (protocadherin beta 13)
- TNFSF13B (TNF superfamily member 13b)
- RPS14 (ribosomal protein S14)
- ECT2L (epithelial cell transforming 2 like)
- HPCAL4 (hippocalcin like 4)
- ADRB2 (adrenoceptor beta 2)
- OR2B6 (olfactory receptor family 2 subfamily B member 6)
- CHP2 (calcineurin like EF-hand protein 2)
- CMTM2 (CKLF like MARVEL transmembrane domain containing 2)
- ATP2C1 (ATPase secretory pathway Ca2+ transporting 1)
- PLA2G2C (phospholipase A2 group IIC)
- DXO (decapping exoribonuclease)
- ANKRD61 (ankyrin repeat domain 61)
- AKR7A2 (aldo-keto reductase family 7 member A2)
- GADD45B (growth arrest and DNA damage inducible beta)
- PCDHA13 (protocadherin alpha 13)
- SH2D4B (SH2 domain containing 4B)
- CLEC18B (C-type lectin domain family 18 member B)
- PRSS50 (serine protease 50)
- C10orf90 (chromosome 10 open reading frame 90)
- TRPM1 (transient receptor potential cation channel subfamily M member 1)
- TMEM200B (transmembrane protein 200B)
- NDUFA11 (NADH:ubiquinone oxidoreductase subunit A11)
- MB (myoglobin)
- H2AC21 (H2A clustered histone 21)
- CCDC175 (coiled-coil domain containing 175)
- DOK3 (docking protein 3)
- MRPS11 (mitochondrial ribosomal protein S11)
- B3GLCT (beta 3-glucosyltransferase)
- LIN9 (lin-9 DREAM MuvB core complex component)
- TSFM (Ts translation elongation factor, mitochondrial)
- TMEM203 (transmembrane protein 203)
- PPP1R18 (protein phosphatase 1 regulatory subunit 18)
- BCO2 (beta-carotene oxygenase 2)
- MRPL9 (mitochondrial ribosomal protein L9)
- DEF6 (DEF6 guanine nucleotide exchange factor)
- SPATS2 (spermatogenesis associated serine rich 2)
- EPS15L1 (epidermal growth factor receptor pathway substrate 15 like 1)
- DHRS4L2 (dehydrogenase/reductase 4 like 2)
- NECAP2 (NECAP endocytosis associated 2)
- SURF2 (surfeit 2)
- SIPA1L2 (signal induced proliferation associated 1 like 2)
- LYPD6B (LY6/PLAUR domain containing 6B)
- STXBP4 (syntaxin binding protein 4)
- UBE2E1 (ubiquitin conjugating enzyme E2 E1)
- PRR3 (proline rich 3)
- PTPN12 (protein tyrosine phosphatase non-receptor type 12)
- RPF2 (ribosome production factor 2 homolog)
- CCDC9 (coiled-coil domain containing 9)
- NLRP2 (NLR family pyrin domain containing 2)
- PKD1L2 (polycystin 1 like 2 (gene/pseudogene))
- KCP (kielin cysteine rich BMP regulator)
- ARHGEF25 (Rho guanine nucleotide exchange factor 25)
- RIF1 (replication timing regulatory factor 1)
- CAPN6 (calpain 6)
- DNALI1 (dynein axonemal light intermediate chain 1)
- GUF1 (GTP binding elongation factor GUF1)
- CRAT (carnitine O-acetyltransferase)
- NHLRC2 (NHL repeat containing 2)
- RPL36A (ribosomal protein L36a)
- ZNF280B (zinc finger protein 280B)
- ZSCAN10 (zinc finger and SCAN domain containing 10)
- ADRA1A (adrenoceptor alpha 1A)
- PSMD1 (proteasome 26S subunit, non-ATPase 1)
- FOXO1 (forkhead box O1)
- C12orf57 (chromosome 12 open reading frame 57)
- ANKRD26 (ankyrin repeat domain 26)
- SSR1 (signal sequence receptor subunit 1)
- TOMM40 (translocase of outer mitochondrial membrane 40)
- GGT7 (gamma-glutamyltransferase 7)
- ABCG2 (ATP binding cassette subfamily G member 2 (JR blood group))
- ASF1A (anti-silencing function 1A histone chaperone)
- NUP214 (nucleoporin 214)
- SMCR8 (SMCR8-C9orf72 complex subunit)
- SUFU (SUFU negative regulator of hedgehog signaling)
- SLFN5 (schlafen family member 5)
- ADAMTSL4 (ADAMTS like 4)
- APEX1 (apurinic/apyrimidinic endodeoxyribonuclease 1)
- KIZ (kizuna centrosomal protein)
- ZNF24 (zinc finger protein 24)
- LOC730098 (uncharacterized LOC730098)
- GAR1 (GAR1 ribonucleoprotein)
- HIP1R (huntingtin interacting protein 1 related)
- TMEM132A (transmembrane protein 132A)
- UBQLN2 (ubiquilin 2)
